Organism: Homo sapiens
Source: BioGRID ORCS
Library: Avana (CRISPRn, knockout, Cas9)
Format: Pool, negative selection
Genes scored: 17670
Analysis: CERES
Hit criterion: Score.2 (FDR) < 0.05
Study: Meyers RM (2017), PMID 29083409

Hits (1912):
TBC1D3C, BUB3, SNRPD1, CHAF1B, SS18L2, CDC123, TXNL4A, GINS2, RRM2, RAN, DONSON, PSMB3, DBR1, EEF2, ANKLE2, RPL4, MMS22L, RPS20, PSMB4, LUC7L3, PAFAH1B1, MASTL, NIP7, FARSB, POLR2J,
VPS25, CDCA8, YARS1, PSMD7, TRMT112, POLR3K, SNRPF, SMU1, PCNA, WEE1, LSM2, POLR2L, SNRNP200, ATP6V0B, KPNB1, RPL12, POLR3A, POLR3H, FCF1, PSMA6, ATP6V1A, EIF2S1, MED30, SPC24, ANAPC11,
TARS1, CDC16, PHF5A, POLE2, ZMAT2, CRCP, GEMIN5, SARS1, PSMB6, QARS1, RBM25, YRDC, CDC5L, CDK1, BUD31, NCAPG, SF3B4, MAK16, PSMA3, RPP21, DDX49, RPL11, RFC3, RRM1, TUBB,
CDC23, UTP4, RPL37, SF3A1, POLR2I, WDR82, RNGTT, SNRPB, GINS1, NOC3L, RPS11, COPB1, SNRPA1, RPL9, CPSF4, TBC1D3H, SF3B5, DHX37, RBM22, PRELID1, KIF11, ATP6V1F, PSMD3, FAU, RRP12,
RPS24, CLTC, NCBP2, ESPL1, ETF1, SCAP, DUT, DTL, AARS1, SRP14, ATP6V0C, BIRC5, COPS6, SUPT6H, CDK7, RAD9A, PRPF31, AFG2B, GUK1, H3C15, CIAO3, RPL23, CHERP, NUF2, PPWD1,
AIRIM, CCT4, SAE1, VCP, DDB1, SRSF2, COPA, WDR43, CIAO2B, CCT3, COPG1, CDT1, RPS15A, RPS6, DYNLRB1, POLD3, THAP1, POLR2E, RACK1, POLR1C, RPS9, TAMM41, CHAF1A, SOD1, DPAGT1,
TOP2A, OSGEP, PSMA1, HNRNPK, INTS11, CENPW, ORC6, EIF3A, NUP93, DAD1, SBDS, MAD2L2, EIF3CL, CAPZB, DDX56, BRF2, SNRPD2, TMED7, NARS1, GSPT1, RUVBL1, NEDD1, PRPF19, KARS1, CHMP6,
CDC27, POLE, VMA22, CDC45, ATP6V1B2, LYRM4, PRPF8, PSMA7, MYC, PPP4C, HAUS1, RUVBL2, POLR2C, RPL27, ELP5, PCBP2, SNAPC3, ALG2, PUF60, SEC61A1, TSR1, PSMB5, SDE2, BUD23, RPL18A,
URB1, CTCF, ANAPC2, RSL24D1, SOD2, HNRNPC, RPS16, POP5, HSPE1, ACTL6A, PSMD6, XAB2, SNRPE, SNRNP25, MCM7, CDC7, TFRC, PSMA2, SF3A2, LTO1, RPAIN, UTP15, PSMA5, SRSF7, SFPQ,
SSU72, EIF3E, CIAO1, SNAPC5, MMS19, NFS1, MTBP, INTS9, RPL3, PMPCB, NOP10, POLR1A, UBL5, TIMELESS, TXN, DNM2, ZPR1, RPL19, POLR2A, PRPF38B, RPS28, SMC3, TRAPPC3, MIS18A, CFAP298,
RFC2, NUP205, DNAJC17, PAM16, DHX8, TAF1C, RACGAP1, PPP1R2, PELP1, GGPS1, RPS18, POLR2D, UBTF, DHDDS, CDAN1, NSF, MDN1, PDRG1, WDR75, EXOSC8, LRR1, SNRPG, TBCB, ATP6V1G1, NUP133,
SMG1, RPS19, BCLAF1, WDR77, SF1, PSMD4, CENPN, RBM8A, YJU2, ATP2A2, SNAPC1, WBP11, ARL2, ALDOA, GTF2B, NMT1, SRSF3, TRAPPC1, PSMD14, LONP1, TCP1, DDX54, WDR12, CCNH, ECD,
RPS29, HYOU1, RPL18, RNPC3, DDX10, RCC1, COPS5, PMF1, TANGO6, ECT2, PIK3C3, RPL7A, ARIH1, SNRNP35, HEATR1, CWC22, ELP6, CENPK, TRIAP1, AURKA, U2AF1, RPLP2, NOL10, TIMM10, SLU7,
CDC20, CLP1, CPSF2, RPL32, PABPN1, HAUS5, RPL10A, CACTIN, WDR7, RPL14, PSMG4, SEC13, TUBGCP2, SPC25, PDCD11, MCM5, DCTN6, SMC2, XRCC6, PLK1, YARS2, SYS1, NELFB, PWP2, RPS13,
RPL23A, SRBD1, NDC80, YKT6, NEDD8, DDX47, HIRA, RPS3, SUPT5H, POLR2B, NACA, SRP72, PSMA4, GPN1, RRN3, DYNC1H1, ISCU, TRRAP, PFDN2, TUBG1, ALG11, NCAPD3, ZMAT5, DDX55, GAPDH,
RPL7, DPH3, PRPF38A, ST20-MTHFS, CKAP5, TOMM22, EFTUD2, CDC6, WDR18, EEF1A1, RPS3A, RMP64, GTF2A2, PRPF3, ADSL, ESF1, SPOUT1, SF3B3, PSMC5, EIF3G, MRTO4, SF3A3, TNPO3, DCTN5, DHX33,
TUBGCP5, CRKL, PDCD2, PAK1IP1, EIF1AD, MTOR, BUB1B, RPL17, PRMT1, RPS12, MLST8, CRNKL1, EIF2B4, UTP20, CCT5, ROMO1, SAP30BP, RABGGTB, FBL, AURKB, ZBTB11, RPSA, SNU13, FBXO5, ZNHIT2,
USP36, PSMC2, POLR3B, RPLP0, RPS17, BRIX1, NOP2, CHEK1, POLR2G, LSM8, SBNO1, EWSR1, DDX42, MRPL57, METTL16, SNRNP70, RPP14, CTU2, PMPCA, PSMC3, IMP3, NOL6, FOXD4, ATP1A1, U2AF2,
MVK, SMNDC1, KANSL3, CSTF1, NOP14, FMC1-LUC7L2, PSMD12, KIN, PPP1R12A, SLC39A7, RPL13, HSPA9, RPL8, MOCS3, CLNS1A, DTYMK, XPO1, PTPN23, EIF5, TONSL, SETDB1, MARS1, PKM, RPS14, RPAP1,
HNRNPM, UBA2, PRC1, COPB2, CDK2, SMN2, RTCB, NVL, NUDT21, RBBP5, ZNF407, EIF2B1, PSMD13, ELP3, TRNT1, CDC37, LETM1, SNW1, KIF23, ELL, UBE2I, RPL24, POLR3F, PTPA, EIF3I,
HARS1, EXOSC4, KRI1, NAE1, HSPD1, PPP1R8, RFT1, GINS4, UTP3, MCM4, PDAP1, MRPL33, RPS8, KIF18A, TTC27, VHL, RAD21, EIF3D, EXOSC10, TAF6, COPE, GTPBP4, RPP30, ILF2, BAP1,
ARMC7, UFD1, IK, SF3B1, SNRNP40, MTREX, CENATAC, DDX41, RBM28, HINFP, PI4KA, RPL38, RIOK2, SFSWAP, TTI1, DDX23, USP5, HAUS4, INTS3, IMP4, EMC3, ACTR2, OIP5, LSM3, RABGGTA,
UPF2, NAA50, KRR1, SUPV3L1, RANGAP1, CHCHD4, THOC7, AP2M1, VPS51, XRN2, PSMG3, PHB2, MFAP1, TMA16, NCAPG2, MED8, SNRPD3, SAP18, TBCC, GPN3, EIF2B2, LSM7, NRDE2, GTF3A, GRPEL1,
EPRS1, CARS1, THOC3, TPX2, NOP58, MED11, KDM2A, EIF4A1, RPA1, NIFK, SPCS3, POLA2, DNAJC9, RPS25, CDK11A, DENR, PPA1, DYNC1I2, EXOSC6, RBBP8, HNRNPH1, NMD3, NSA2, DHX15, GEMIN6,
RNPS1, ACTR8, STX18, CTNNBL1, NAT10, CSNK2B, SNRPC, RGP1, SRRM1, EP400, ARCN1, SMARCB1, SUPT16H, HAUS6, CDC42, ELOB, VPS33A, WDR55, PAXBP1, SNAPC2, SRP54, SYMPK, DDX18, HYPK, CTDP1,
PRPF4, H2BC11, IARS2, SETD1A, UBE2M, DHPS, OR4F4, NCAPH2, TRAPPC11, RPP40, POLR1F, RBM14, NXT1, INTS7, TAF7, TINF2, NAPA, PCF11, AP2S1, HSPA5, CHD4, RPS15, TUT1, CCNA2, EIF2B3,
SNRNP27, RPN1, TOP3A, SUGP1, RBBP4, RPL34, EIF3B, RGPD6, TBL3, FAM86B1, INTS4, POP1, FDXR, NHLRC2, SON, NOP56, NUP88, COPS8, PFDN6, EMC7, PRMT5, EIF6, PHB1, PKMYT1, SIN3A,
ALG14, INTS5, COG3, PGS1, BYSL, KRABD5, UBE2N, EXOSC2, NUTF2, RIC1, PPP1R15B, PSMD2, RAE1, VARS1, NOTCH2NLA, AFG3L2, RRP15, RPL36, NUP43, TRAIP, TPR, ANAPC4, RFC5, NR2C2AP, CNIH4,
RPL6, EIF4E, CHORDC1, SRFBP1, CPSF1, MED6, MPHOSPH10, TOMM40, WDR5, VPS18, ACTR6, MCM2, RBBP6, POLE3, RPL15, RBM17, AFG2A, ABCE1, CDK9, RPA2, ACTR1A, OSTC, MIS18BP1, MVD, CDIPT,
RPL26, GPN2, ELP1, RPL27A, PRPF40A, KAT8, ALG1, CEP43, PTPMT1, RRS1, SENP6, SMG6, CCT2, MST1, POLR2K, RPS27A, POLR2H, DMAP1, CHMP2A, POLR1H, TPI1, U2SURP, PGD, COPS3, CSE1L,
PREB, SMC4, HSD17B12, MCM3, PRPF6, NUP107, SRSF11, ACO2, GEMIN4, TRAPPC4, NPLOC4, CNOT3, PPA2, PLA2G10, PPAN, PPP2CA, RPS23, SMG7, MARS2, CDCA5, ATP6V1E1, NUP85, POLD1, MRPS21, IPO7,
PRIM1, TRAPPC8, RBM19, TOPBP1, VPS13D, IARS1, PSMB2, SLC25A37, ZNF830, PSMD1, RPA3, MSTO1, GGTLC2, NSMCE3, PES1, CCNB1, TTF2, SCFD1, RBM39, NSMCE1, ARF4, DDX24, TSLIG3B, BMS1, POLR1B,
EMC1, CDC40, LENG8, GNL3, KTI12, ELAC2, ERH, COPS4, NOL9, TIMM13, AQR, APC, NXF1, DDOST, INCENP, TIPIN, EMC4, MED4, ANKRD20A2P, PCBP1, MCM3AP, CUL1, WDR3, NOC4L, NUS1,
MED17, WDR74, GET3, FEN1, IFITM3, CINP, RPL5, GARS1, SSRP1, COX17, EIF4A3, PTBP1, ATP6V1H, DNM1L, NHP2, PCID2, NOP9, CCT8, DNAJC11, BDP1, DCLRE1B, CNOT1, CENPH, SRCAP, NUBP2,
CCT6A, ESS2, NPIPA1, RBM48, PPIL1, ATP5F1E, NCBP1, GTF2H4, CCAR1, NUP214, NAA15, DDX11, ANAPC5, ZCRB1, HDAC3, VIRMA, PPP2R1A, SMG5, NOP16, TAF8, PPP2R3C, XPO5, PGAM1, SASS6, SRSF1,
POP7, GRWD1, PABPC1, ZNF207, LSM6, TLN1, PRELID3B, GBF1, ANAPC1, TTI2, PELO, NDOR1, EIF5A, MIS12, SNAP23, CIAPIN1, SYF2, MRPL4, RPS2, STARD7, GNL2, ZNF676, BRF1, TARDBP, RPL37A,
DHX9, RSL1D1, LRRC37B, SNAPC4, LSM4, ATP5F1B, MNAT1, AHCTF1, GTF2E1, MRPL10, PSMC6, SLC7A6OS, CMPK1, PRRC2A, LARS1, GPS1, GSTT2B, EBNA1BP2, RUMY2, NLE1, KANSL1, NAPG, ENO1, ISY1, BARD1,
ZNF217, NOB1, TSEN54, UBE2L3, RPL35, GMPPB, USPL1, WARS1, MED7, ILF3, USP8, MRPL21, PFN1, TAF5, RTRAF, TBCD, FDPS, GET1, POLD2, GTF2H1, ATP5F1D, ERCC2, DNAAF10, ZNG1C, TERF2,
NCKAP1, SRRT, EIF3H, EARS2, RPL31, DHX36, ATR, SKA3, TARS2, PI4KB, SNUPN, UBAP1, WDR46, RAD17, METTL14, TTK, ZFC3H1, UTP18, URI1, NOL7, TICAM2, IPO11, CSTF3, H2BC13, POU5F1B,
EIF3M, RAC1, PAF1, HES7, RARS2, SPDYE2, BRD4, RPTOR, AKIRIN2, MYBL2, LSG1, BANP, IPO13, HSCB, MRPL49, HNRNPU, MED9, DCTN2, TUBGCP4, SACM1L, HAUS3, MEPCE, PSMD11, RMI1, MRPL39,
SART3, FXN, EEF1B2, H2AZ1, VPS28, VMA12, KANSL2, MED18, PHF12, SEC63, LCE1C, SEH1L, PWP1, CDC73, RPL7L1, WDHD1, BUB1, ZNG1B, CNN2, TMEM258, CHTF8, DDX59, CYB5R4, YEATS4, NUP98,
DDX27, INTS15, CHCHD1, ZNF236, VPS41, SPTLC1, CENPA, CTPS1, TFB2M, RNF168, NOL8, SPCS2, GINS3, NOM1, ZC3H8, YEATS2, ALYREF, UPF1, DDX5, NUP155, NBAS, DSN1, EXOSC7, FIP1L1, COASY,
SHQ1, ATP5MF, COX7C, STRIP1, TICRR, PSME1, JAZF1, UBR4, TIMCC, RICTOR, PYM1, POLR3C, AGAP6, GOLGA6L1, PPARGC1B, ATL2, SGO1, SKP2, RNMT, SF3B2, EFL1, ARPC4, NRF1, GOSR2, TXNRD1,
CEP131, UTP23, POLR2F, TPRKB, BOP1, AK6, GTF2E2, YJU2B, EXOSC3, ZNHIT3, YY1, HMGCS1, MRPL55, EXOSC5, HMGN2, GMPS, WDR1, NCOA4, KCTD10, THOC5, NUP62, PPP6C, THOC1, MRPL12, ATF4,
SGF29, OR11H1, SEC61G, MRPL14, EIF4G2, RAD51D, METTL3, MRPS22, DOHH, CXXC1, SNF8, RIOK1, NCAPH, GTF3C1, INS, KMT2D, MED22, VEZT, CYCS, PPP1R10, PLRG1, RCC1L, CENPX, SRRM2, EXOC1,
NFYB, EIF4G1, PHAX, RPS5, NUDT4, POLR3E, CNOT9, RRP7A, COPZ1, ICE1, MRPL38, GLE1, RNF4, PTCD3, PMVK, GNB1L, THG1L, RPLP1, MTRNR2L8, TBCA, TBCE, NUP54, CSNK1A1, CMTR1, H2AX,
KDSR, RAB6A, NAF1, TIMM9, URM1, MRPL43, POTEG, E4F1, DDX39B, ATP5ME, PPRC1, SUMO2, LTV1, NFKBIE, RTTN, ZC3H18, BANF1, BCL2L1, LIN54, UBE2D3, TRAPPC5, COPS2, RPS27, GFER, TFIP11,
NUBP1, OTOP1, ACACA, NFYC, BCAS2, SART1, OPA1, CHMP5, ICE2, NCAPD2, HARS2, UBA3, PTDSS1, MED26, SRP19, KRTAP4-2, NELFA, CDCA3, MBTPS1, NAA35, CCDC86, TOE1, H2BC6, ATF6B, ADRM1,
GTF3C6, DDX19A, PFDN1, RPF1, PLK4, FNTB, NUP153, COG8, INTS14, GABPA, SMC5, TNNT2, DNAJC8, H3C13, DDX1, MRPS11, PSMC1, LINC03124, UCHL5, SEM1, MED28, GOLGA6A, UFM1, RBAK-RBAKDN, PPIL4,
EIF2B5, RNF20, RAD54L2, TSEN2, MRPL45, AQP7, DIS3, GALP, MRPS9, CCNK, GCN1, TIMM29, PPIH, ARHGAP29, SSH2, CTR9, ZNF511, PIAS1, SNIP1, INTS6, KNL1, MRPL16, UQCRH, MAT2A, PARD6B,
DR1, RFC4, HAPSTR1, EPN3, MRPS23, MRPL53, IFITM2, RPN2, NRBP1, TRIP13, SYT15, BRCA1, ZBTB17, SLC35B1, KNTC1, MCM6, H2AC12, ADAT2, RPAP3, PNPT1, NAA25, RBMXL1, CPSF6, DARS1, RPRD1B,
TGS1, TUBGCP6, SPTSSA, MRPS35, ZBTB35, DOLK, PSMB7, GOLGA8K, PPP1CB, ARFRP1, ASF1A, FTSJ3, UBA5, PPP4R2, RAD51C, CWF19L2, ACTR10, GEMIN7, SRSF10, NUDC, DIMT1, CFAP20, SRP68, TTC1, TIMM44,
BORA, AATF, RNF8, SDHD, TTC4, POLQ, RTEL1, DDX51, BNIP1, CEBPZ, MRPS34, RABIF, FNTA, HNRNPL, ZWINT, CIP2A, PRDM10, GTF3C4, ARGLU1, SLC25A39, EPOP, REV3L, RBM5, CCDC174, SPRTN,
PPP1R11, WASHC3, ALG1L1P, SF3B6, SLC25A3, RPAP2, TSG101, INTS13, NOL12, PYROXD1, MICOS13, CHTF18, NBPF11, OR4N2, C19orf53, NOP53, MRPS25, BRCA2, ANLN, ATP5F1C, EXOSC1, MICOS10, CCDC59, STAT5A, TXNL4B,
DBF4, TMED2, HGS, FARS2, TUBB8, KAT7, EXOC8, PTK2, TSFM, MRPS7, QRSL1, MAD2L1, URB2, POLR1E, CENPT, CPSF3, ZNF253, SMARCE1, UBE4B, RPS19BP1, DNAJC13, ELOA3BP, MRGBP, EEF2KMT, DPM2,
RPL36AL, ZCCHC9, RAD51, SPATA31A6, BRK1, CLCC1, ARMC5, NPAT, CTDSPL2, EIF4B, SAMM50, LST1, LSM11, FNBP4, EIF3J, GTF3C5, DDX6, EIF3F, POLG2, FDX2, MED1, DCPS, HMGB1, CDK4, CUL2,
MRPS12, COG2, NPM1, POLRMT, ZNG1E, FAM133B, HOXD13, EP300, GTF2H3, ELP2, TAF2, MRPS6, CTNNB1, INTS1, CEPT1, FRG2, ATRIP, ZNF816-ZNF321P, INTS8, TVP23C, RPP38, ARGFX, RBM33, PALB2, KRT8,
NDUFAB1, TOMM20, WAC, POLR3D, DPF2, ORC1, SETD5, WNK1, SSB, AASDHPPT, PDE4DIP, MCL1, ZNF492, HAUS8, E2F6, PPP1R7, PXN, TEN1, NUMA1, ANAPC15, SAP130, FAM25G, TCERG1, TUBA1C, ZNHIT1,
PDS5A, DDX52, NDUFS5, FLII, MRPL27, AGAP5, CREBBP, SSBP1, CWF19L1, STIL, SURF6, NFRKB, NDC1, ZNF559, DDX21, PSMD8, ACTR5, IPO9, C9orf78, TP53RK, EXOC3, SERBP1, WDR25, ORC3, CCNE1,
TAF10, HMGCR, LAMTOR2, HSD11B1L, PPIAL4D, KDM8, ALG9, SRP9, DCTN3, H2BC4, BORCS5, VMP1, WDR24, PSMB1, TLCD1, INTS2, POLE4, NELFCD, KRTAP5-7, PIK3R4, UTP11, PNKP, ARL4D, TPT1, MRPS16,
PARS2, SKP1, ZRANB2, NSL1, COG4, CCNL1, EAF2, PDCD6, 729574, BRAP, TBP, EIF1, NKAPD1, GON4L, ZNF254, TUBA1B, PNN, MANF, DHX16, ATP5F1A, TELO2, HUS1, MAGOH, NOLC1, VPS54,
VPS72, VPS35, CUL3, NUCLEOLIN, SKA1, TIMM23, LRPPRC, FAF2, ESPN, GTF2H2C, DPH6, DDX20, GTF2A1, BLTP2, DHFR, DPY19L2, PDCD7, XRCC5, UNC50, CPAMD8, DDN, GPR61, POLR1G, KRTCAP2, ATP6V0A1,
BOLA2, KXD1, C1D, DNAJA3, UTP25, HMGA1, PAICS, DDX46, DNLZ, CCDC144A, RTF1, MRPS24, OR4F21, MRPL18, MFN2, NUP160, USP24, ELP4, TADA2A, CCND1, POP4, NELFE, SETD2, RPS7, FANCM,
YAE1, UROD, DICER1, CLPX, RSAD1, PPP6R3, ZNF106, VPS52, TUBGCP3, HLA-C, KRAS, DEXI, PRKCI, CHMP1A, DPH1, LRRC37A, METAP2, SEC61B, NPB, VPS37A, INO80, MOG, AARS2, SRPRB, GMNN,
MCMBP, CNOT2, H3-3A, KIF20A, KHDRBS1, FCGR1BP, TFAP2C, NBPF3, TWNK, ATP5PO, ASH2L, DYNLL1, FARSA, FAM32A, SMC6, EXO1, CHMP7, PRPF18, HJURP, KATNB1, DPH2, BIRC6, GABPB1, LDLR, COA7,
SKIC8, UBFD1, ZNHIT6, MON2, GATAD2A, H2AC4, VARS2, MRPL35, PRKRA, EXOC7, MED31, BCAR1, RBX1, EXOC4, BORCS7, CAMLG, EIF3L, AACS, RPL22L1, E2F3, KRT10, TSPYL5, RETREG3, SULT1E1, NUDCD3,
AAMP, GLRX3, ZC3H11A, YTHDC1, TADA3, MARCHF5, MIMS1, WDR70, ERAL1, OR5H1, RTF2, FIS1, HEMK2, MRPL2, HSPA13, TAF1D, RPL41, MAX, CRLS1, MTPAP, TSEN34, ZNF468, RAC3, CBLL1, ARMH3,
UBE2J2, TFAM, TRPM7, YBX1, MCM10, BTBD9, TEAD3, PPIE, CTNNBIP1, PRORP, MRPL19, MRPL20, ATP6V1C1, MED21, PCYT1A, MARCHF9, ARPC3, METAP1, SGCE, PPIL2, MRPL3, YPEL3, ATP6V0A2, ARHGAP11B, SDAD1,
NSD1, LRRC37A3, FOXRED2, ABHD11, SARNP, GFM1, MYO1H, H3-3B, ABCF1, XRN1, PPM1J, ZSWIM7, GABPB2, HNRNPR, DROSHA, OGFR, CNIH1, ATXN7L3, LPA, ATP6V1D, SLC25A28, ATF1, ZNF335, ZNF763, C12orf56,
RASD2, FDFT1, MAD2L1BP, CAP1, SLC25A26, CYB561D1, MRPS5, SLC30A9, PEX14, ARF1, MED20, STUB1, RRP9, DIP2B, PIGS, CEP192, PALM2AKAP2, KLC2, HNRNPA0, CHAMP1, SARS2, ANAPC10, CFDP1, SENP1, MRPL15,
CLASRP, SMAGP, TCOF1, RCL1, NCOR1, HOXD11, EEF1G, RPL29, NOL11, TMEM38A, ERCC3, XRCC3, NPIPA5, EIF2S2, GTF2IRD2, CTXN1, ELMO2, ANAPC13, ANKRD49, NUP35, ACTR1B, INTS10, CACNB3, XYLT2, H2AC20,
NFATC2IP, TERF1, CIAO2A, CDC26, TRA2B, PRAMEF6, ABHD17A, CCDC144NL, HSPE1-MOB4, PPAT, LAMTOR3, ORC5, RPF2, ADNP, CENPS, DSCC1, MAU2, ORAI3, PHF23, STX5, RAB10, CAND1, CTBP2, LSM10, FH,
KRT17, TBC1D28, RAD1, GATA3, VPS39, MRPL28, INHBE, PTCD1, MRE11, PRP4K, ZNF574, USP17L5, VPS45, TSSK4, DAP3, OR7A17, UBA52, SEC62, RPL26L1, TMEM183A, TM7SF2, MRPS14, XRCC2, AAAS, GOLGA8M,
PARD3, COG1, RAB11A, POGZ, SYNPO2L, ZNF133, RHOQ, UBXN4, AHCYL1, TEX10, FOXD4L6, YPEL1, RIF1, UBE2S, TOP1, HNRNPCL1, FANCF, CSH2, OR4K1, USE1, SMCHD1, PSMC4, PCMT1, FSAF1, VAC14,
TYMS, SBK1, UPF3A, GTF2F2, COX15, SUPT4H1, ISG20L2, GPHRA, DOCK6, IPO5, FPGT-TNNI3K, KRTAP4-7, MYBBP1A, LIMS1, COIL, CASC3, C3orf38, KAT5, ZSWIM8, TEFM, RAB21, TRIM9, USP37, HOXC10, UBQLN4,
BECN1, MKRN1, RNASEH2C, USP7, PALM, DCTN4, PFDN5, ORC4, GOLGA6L10, SPG21, OR2A1, GSTM4, MYL6B, SDHAF2, MYB, SCNM1, STX4, MBTD1, ELOVL1, DPM1, OR7D4, MRPL34, PRODH2, MSL1, NOPCHAP1,
YAP1, MRPS27, SH3BGRL3, BTF3, NBPF15, GRB2, TSC22D2, RARS1, FIMP1, SQLE, GAR1, ACTR3

Screen: Cell-essential genes in OUMS-23
To identify gene hits at an FDR < 0.05, ORCS estimated FDRs for the CERES Avana dataset using customized gold-standard positive and negative sets of genes. The custom positive set included genes essential in at least 90% of cell lines in both the CERES Avana dataset (PMID:29083409) and the 10 lines included in Bertomeu et al. (PMID:29038160). The custom negative set included genes essential in zero cell lines from one of the two datasets and in <=10% of the other dataset.
Cells: OUMS-23 (Colonic Cancer Cell Line)
Setup: Timecourse, 21 Days
Phenotype: cell proliferation
